GSE131649 2 V 1 HEMIN HUMAN
Homo sapiens, Enrichr library RummaGEO DrugPerturbations 2025

Study: GSE131649
Set type: genes differentially expressed after treatment with a drug or compound
Resource: https://rummageo.com/

Up-regulated or higher (201):
ABCC5, ADAMTS3, ADAMTS6, AFG2A, AKR1C1, AKR1C2, AMMECR1, AQP10, ARHGAP42, ARHGEF37, ARRDC3, ARRDC4, ASCC3, ASPH, BACH2, BCAN, BCAR3, C11orf71, C2orf76, CA13, CALB1, CAMSAP2, CCND2, CCT8L2, CD2AP,
CDH23, CEP290, CFAP119, CLCN3, CLDN4, CLDND2, CNKSR3, COBLL1, COX20, CPEB2, CPEB4, CTSL, CUL5, CXCL2, CXCL8, DCP2, DDX6, DMAP1, DNAJB4, DNAJC13, EFHB, EID3, ENDOV, ERMAP, ETV1,
FABP2, FBXO30, FGD6, FUT1, GABPA, GCLC, GCLM, GLI4, GLYCTK, GNAQ, GOLGA1, GPC1, GPR55, GRAMD2A, H2BC13, H2BC21, HAPSTR1, HBA2, HBE1, HBZ, HDAC4, HFE, HMCN1, HMOX1, HNRNPR,
HTRA3, IKBKG, IKZF4, IL15, IL1R1, INO80, JMJD1C, KCTD9, KEL, KIAA0586, KIF21A, KITLG, KPNA6, LRP12, LRRIQ4, LZTR1, MAFG, MAGOHB, MAPRE3, MAT2A, MBOAT2, MCM5, MCM9, MLH3, MLLT11,
MTG1, MTHFD2L, MYL11, MYL5, MYT1, NAP1L2, NFKB1, NFYB, NKG7, NLRP1, NPRL3, NQO1, NR0B2, NR2F2, NSUN3, NT5DC4, OCRL, OR10Z1, OSBPL3, OSGIN1, P2RX6, PCDHB16, PDLIM5, PHTF1, PIGL,
PPP2R2D, PRICKLE4, PROC, PSME4, RABGAP1L, RB1CC1, RBM14-RBM4, RBM20, RBM27, RHOF, RNF169, RPS6KL1, RTEL1, SCGB2B2, SECISBP2L, SELENOI, SERPINE1, SERPINI1, SGSH, SHTN1, SLC20A2, SLC25A28, SLC25A45, SLC26A11, SLC9A2,
SMC4, SPMIP3, SPTA1, SRXN1, STIM2, STXBP4, SVIP, TAOK3, TBK1, TCERG1L, TCF24, TEC, TEX22, TFAP2B, TFPI, TGFBR3, TLK1, TLR6, TM4SF19, TMEM209, TMEM245, TMTC3, TNFRSF9, TRA2A, TRPM4,
TRPS1, TSGA10, TTC31, TXNIP, TXNRD1, UBA6, UBR1, UBR3, UBXN11, UGT1A6, UNKL, USP12, USP25, USP29, VMP1, ZBTB38, ZC3H11A, ZC3H4, ZC3H6, ZFPM2, ZKSCAN2, ZKSCAN3, ZNF432, ZNF469, ZNF596,
ZNF776

Down-regulated or lower (647):
A1CF, ABL1, ABRAXAS1, ACAD10, ACD, ACP5, ACSF2, ACTN1, ACTR2, ACVRL1, ADCY8, ADGRA2, ADGRE1, ADGRE2, AHCYL2, AMIGO2, ANKRD33, ANKRD63, ANKRD9, ANKS6, ANPEP, ANXA4, ANXA6, AP1S2, ARF3,
ARHGAP4, ARHGEF16, ARHGEF6, ARID3A, ARL5A, ASAH1, ASIC1, ASMTL, ASPNAT, ASS1, ATP13A2, ATP2A3, ATP6AP2, ATP8B2, B4GAT1, BBC3, BCAM, BCAS1, BCR, BEX2, BIVM, BLTP2, BMF, BRD3, BRI3BP,
BTBD2, C11orf24, C22orf23, C2CD2L, C3orf18, CA12, CABLES2, CALM3, CALR, CAMK2N1, CAMKK2, CAMSAP3, CANX, CARD10, CAVIN1, CBFA2T3, CBFB, CBX2, CBX4, CCDC102A, CCDC116, CCDC69, CCDC85C, CCM2, CCNG1,
CCSAP, CD164, CD24, CD276, CD300A, CD33, CD69, CD74, CD82, CD99, CDH17, CDIP1, CDK2AP2, CDKN1C, CDKN2D, CDT1, CEACAM21, CEP57, CERCAM, CERK, CERS4, CFI, CHST12, CHST3, CLDN11,
CLDN7, CLIP2, CMBL, CNN2, COL15A1, COL6A3, COL9A3, COMMD6, COQ10A, CORO1B, CORO2A, CORO7-PAM16, COTL1, CPNE2, CPT1A, CPXM1, CPZ, CRAT, CREB3L4, CRELD2, CRTAP, CRYBG2, CSF2RB, CST3, CTCFL,
CTNNBIP1, CTSF, CTSS, CYFIP1, CYFIP2, CYRIA, DAPK2, DBN1, DBNDD1, DBNDD2, DCLRE1C, DCT, DDIT3, DEF6, DEGS2, DERL3, DGAT2, DIRAS3, DLG1, DLK1, DLX1, DNAJB11, DNAJC10, DNAJC3, DNMT3A,
DOCK2, DOCK6, DOK4, DPY19L4, DUSP9, EDARADD, EEF1A2, EEF2, EEIG1, EFHD1, EFNA1, EFNA4, ELF4, ELOVL5, ELOVL6, EMID1, EPOR, EPS8L2, ERAP1, ERBB3, ERGIC1, ERO1B, ESPN, ESYT1, EXOC3L2,
F8, FAM117A, FAM171A1, FAM171A2, FAM178B, FAM234A, FAM3C, FAM78A, FBXL16, FBXL4, FBXO44, FCGR2A, FCHSD2, FDXR, FGFR3, FICD, FKBP1B, FKBP2, FKBP7, FKBP9, FLOT2, FLYWCH2, FMNL1, FNDC4, FOLR2,
FOXL2, FOXO6, FSCN1, FUBP3, FXYD4, FZD1, G3BP2, GALC, GALM, GALNS, GALNT11, GALNT12, GAS6, GATA5, GBGT1, GCH1, GDF11, GGCX, GIPC3, GIT1, GLCE, GLIS2, GM2A, GMDS, GMPR,
GNAI2, GNB1L, GPD1L, GPR132, GPR153, GPR160, GPR32, GPR65, GPR85, GPRIN1, GPSM1, GPSM3, GRAMD1A, GRAP2, GRIK5, GRIN3B, GRINA, GRK4, GRN, GSN, GTF2IRD1, GYG2, GYPC, HCLS1, HERPUD1,
HHEX, HID1, HIP1, HOXC12, HPN, HPS3, HS6ST1, HSD17B7, HSP90B1, HSPA12B, HSPA5, HSPA6, HVCN1, HYOU1, IDH2, IDH3G, IFITM3, IFT70B, IGFBP4, IL12RB2, IL17RA, IL2RB, IMPDH1, INF2, INPP5D,
INPP5J, INSR, IRF1, ITGAM, ITGB2, ITIH5, ITM2C, ITPK1, ITPKA, JDP2, JUP, KANK2, KANK3, KCNH2, KCNJ11, KCNN1, KCTD15, KDELR2, KDELR3, KDSR, KHK, KHNYN, KIFC3, KLF13, KLF16,
LAMP2, LAPTM5, LARGE2, LCN2, LCP2, LDHD, LDLRAD3, LETMD1, LGALS12, LGALS3BP, LILRA2, LINGO1, LITAF, LMAN1, LMOD1, LOC102724023, LPAR5, LPCAT1, LRRC4B, LRRCC1, LYL1, LYPLA1, LYZ, MAGT1, MAN2B2,
MANBA, MANF, MAP2K3, MAP4K2, MARK4, MARVELD1, MATK, MBTD1, MCAM, MECP2, MEF2B, MEGF6, MEIS3, METRNL, MFGE8, MIB2, MKNK2, MLEC, MMP11, MMP15, MMP17, MNX1, MOB1A, MOB3C, MOCOS,
MOGAT2, MOGAT3, MPND, MS4A3, MSTO1, MTMR4, MXD4, MYADM, MYB, MYH15, MYL9, MYO1E, MYO1F, MYO1G, N4BP3, NAA11, NAV1, NBPF3, NCKAP1L, NEK3, NEMP1, NETO2, NOTUM, NPC2, NPTXR,
NRARP, NTRK1, NUCB2, NUDT21, NUPR1, NXPH4, NYNRIN, OAF, ODF2, OOSP2, OR51B4, ORAI2, ORAI3, OS9, OSTM1, P2RX1, P2RX4, P2RX7, P2RY8, P3H3, P3H4, P4HB, PABPC1, PACS2, PACSIN1,
PAGE4, PALM, PAQR4, PAQR7, PATZ1, PBXIP1, PCOLCE, PCSK9, PCYOX1, PDIA3, PDIA4, PDIA6, PECR, PEDS1-UBE2V1, PGAP6, PGPEP1, PHYH, PIERCE2, PIK3AP1, PIK3CG, PIK3R2, PINK1, PITPNC1, PITPNM1, PLA2G15,
PLAU, PLCB2, PLCG2, PLD2, PLEKHA2, PLP2, PLPPR3, PLVAP, PLXNA1, PLXND1, PNMA6A, PPIB, PPIC, PPM1F, PPP1R16B, PPP1R2, PPP1R26, PPP1R9B, PPP3CA, PPP4R4, PRKAG2, PRKCSH, PRKCZ, PRNP, PRPS2,
PRSS16, PSIP1, PSTPIP2, PTGDR2, PTGDS, PTGFRN, PTGR3, PTGS1, PTK7, PTPRB, PTPRF, PTPRU, PYGL, RAB11FIP3, RAB11FIP4, RAB26, RAB3B, RAB4A, RAB6D, RABAC1, RAC2, RAD9A, RALA, RAP2A, RASGRP2,
RASGRP4, RASSF3, RBCK1, RCC2, RCOR2, RGS14, RGS19, RHOV, RNASET2, RNPEPL1, RRAS, RTN2, RTN4R, RTN4RL2, RWDD2A, SACK1D, SAP30L, SBK1, SDF2L1, SELENON, SELPLG, SEMA4B, SEMA4F, SEMA6B, SEMA7A,
SEPTIN5, SEPTIN8, SERPINB9, SERPINC1, SERPINF1, SERPINH1, SETX, SFXN3, SH3PXD2A, SHFL, SIGLEC6, SIN3A, SIPA1L2, SKI, SLAMF6, SLC18A2, SLC25A23, SLC25A6, SLC29A3, SLC33A1, SLC35E1, SLC38A12, SLC39A11, SLC39A14, SLC44A2,
SLC46A1, SLC4A1, SLC66A3, SLC8B1, SMOX, SMPD1, SND1, SNX33, SOCS3, SORBS3, SOX12, SOX18, SPARC, SPCS3, SPMIP4, SPNS1, SPRY2, SPTSSA, SRMS, SRRM3, SSR1, ST6GAL1, ST6GALNAC4, ST8SIA6, STARD4,
STAT1, STAT5A, STEAP3, STING1, STK10, STT3B, SUSD3, SYNGR1, SYT3, TBC1D1, TBC1D2, TBXA2R, TCEAL8, TCF19, TCF7, TCN1, TDRD7, TESPA1, TFRC, TGM2, THEM6, THEMIS2, THRA, TIPE1, TLE2,
TMC5, TMC6, TMED10, TMED5, TMED7, TMEM123, TMEM243, TMEM263, TMEM38A, TMEM41B, TMEM50B, TMEM54, TNFRSF1B, TNFRSF8, TOP6BL, TOR2A, TPM1, TPRG1L, TPST2, TRAM1, TRANK1, TRAPPC12, TRIM25, TRIM5, TRIM6-TRIM34,
TRPV6, TSKU, TTC17, TTC3, TTYH2, TTYH3, TWSG1, TXNDC11, TXNDC16, TYROBP, UBE2J1, UBE2L6, UBXN10, UNC119, UNC93B1, USB1, USH1G, VAV1, VCX, VCX3A, VEGFB, VGLL4, VMA22, VSIR, VSTM4,
VWA1, WAS, WDR81, WIPI1, WSCD2, XXYLT1, ZAP70, ZBED1, ZBED4, ZCCHC24, ZDHHC23, ZDHHC3, ZFP92, ZNF257, ZNF277, ZNF358, ZNF395, ZNF496, ZNF555, ZNF595, ZNF641, ZNF792
